# EMF-csc-9

Organism: Homo sapiens
Source: Enrichr library LINCS L1000 Chem Pert Consensus Sigs
Set type: genes differentially expressed after treatment with a drug or compound
Resource: https://maayanlab.cloud/sigcom-lincs/#/Download

Up-regulated or higher (248):
MFNG, ZNF551, MYBL1, MRPS28, RRM2, SOX11, HSPA14, NRIP1, FGFR1, CYC1, AGPAT5, DNA2, TARDBP, HOXB2, RAB38, ZNF512B, ADO, TUBG1, PPP2R3A, A2M, SH3TC1, NELL2, NOL11, BARD1, BICD2,
ACTG2, HPGD, DPT, MARCKS, SACS, IRF8, POSTN, SORBS1, DNAJC9, USP13, CASP3, NOP56, KPNA2, DDX39A, ADGRF5, WWTR1, FPR3, NXN, BOP1, IFNAR1, KCTD3, CDC45, IVD, NPTX2, DNMT3A,
INPP5A, MRPS12, TRIM14, CCNE2, GNA11, HNRNPAB, MIOS, LPXN, STK10, XCL1, DLGAP5, CCNA2, IL13RA2, SLC25A32, PDLIM5, GUCY1A1, TGFBI, PLXNC1, SMTN, RUFY3, E2F2, ADORA2B, ATAD2, PTPRZ1, CYTH4,
SRM, FHL1, KIF5B, MEIS2, ZNF573, NCAPH, THBS1, EXOSC2, TENT4A, EIF3B, RBM38, PER3, ARG2, AKAP1, STON1, ITGAE, ASPN, TMEM204, TARP, DUSP7, FABP4, PSIP1, ALOX5, DES, THAP11,
TAGLN, RUNX3, AOPEP, ATP8B1, SLC6A15, FABP5, PDZD2, HMMR, SPRY4, CNN3, MRPL16, C1QTNF3, BTBD3, PLK1, PDLIM3, GTSE1, CENPU, GREM1, NUP85, STAB1, GPM6B, GINS1, INSM1, FOXM1, MCM10,
PCNA, CXCL14, ARMC8, ARID1A, TUBB6, CD300A, CCDC86, CIT, GNAS, TXNDC9, ATP10D, NOP16, KIF15, NAA15, CALML3, PPP1R13B, CCL4, CAVIN1, ABCC5, PWP1, FEN1, PLA2G7, NOX4, PAK1IP1, FIS1,
GPNMB, GNA15, SCAF4, CDC25B, KATNB1, ZNF12, RFC3, GEM, CLOCK, KIF20A, LPP, FBXO5, FAM216A, EIF1AY, GAL, CST7, CCNB2, POLE2, KCNN2, CDC25A, CENPB, ZBTB20, TIMP3, SUPV3L1, EPN2,
TUBB2A, PLA2G4A, DLC1, SEMA4C, JAG1, KLHL21, CD8A, NR2F2, FGL2, PARP2, SPARC, NELFB, FASTKD3, KIF23, GOLM1, RTN1, ASPM, RERE, HMGB2, EXOSC4, CDC7, CD320, BCAM, LYPD1, PLN,
PLEKHO1, DNAAF5, MECOM, MCM7, LMNB2, KIF14, BCHE, MCOLN1, ZBED4, KIF18B, S100A8, NUSAP1, DENND1B, DEGS1, EGR2, GALNT6, INTS9, NES, FHOD3, TRIB2, DPYSL3, TMEM158, C2CD5, SNX7, BPHL,
DOCK4, CENPF, AURKB, NCAPD3, COG7, MGLL, TUBB2B, CCNF, DTL, EDRF1, TSPAN12, LTB, DBF4, TIAM1, NPIPB3, BNC2, ZEB1, MCM5, HAUS3, MSMB, ISOC1, PCP4, TACC3

Down-regulated or lower (246):
ABCG2, ABHD4, ACKR3, ADIRF, AGR2, AGT, AKR1B10, AKR1C1, AKR1C3, ALDH1A1, ALDH3B1, ALDOC, ANG, APLP1, APOE, APOL2, ARHGAP29, ARHGAP32, ASAH1, ASS1, ATF3, ATP2B1, C3, CAMK2N1, CASP7,
CCL20, CCNG1, CDC42, CDH1, CDKN1A, CFB, CFD, CGA, CHMP1B, CHPT1, CLDN10, CLDN7, CLEC11A, CLU, CMPK1, CNN2, COBL, CPS1, CRIP1, CRYAB, CST3, CSTA, CTNNB1, CTSZ, CXCL2,
CXCL8, CYBA, DAD1, DAZAP2, DDIT3, DDIT4, DEFB1, DHRS2, DHRS3, DKK1, DLK1, DNAJB4, DNAJC6, DOK5, DSP, DYNLRB1, DYNLT3, EDN3, EEF1AKMT3, EFHD1, EFNA1, EIF2AK2, EIF2S3, EIF5A, ELF1,
ELF3, ELMO1, EPCAM, ERGIC3, ETHE1, ETNPPL, F13A1, FLOT1, FOLR1, FOSB, FOXO4, FTH1, GAB2, GABARAPL1, GATA3, GDF15, GMDS, GNG11, GPRC5A, GPX2, GPX4, GSTK1, GSTP1, HAL, HERPUD1,
HMGCS1, HMOX1, HTATIP2, IFI30, IFI6, IFITM1, IFITM2, IGF2BP3, IGFBP6, IKZF1, IL6, IRS2, ISG20, ITFG1, ITM2A, ITPRID2, JUP, KCNK1, KLF4, KLF5, KRT17, KRT18, KRT19, KRT7, KRT8,
LAMA3, LCN2, LETMD1, LMBRD1, LMCD1, LMO2, LTBP2, LTBP3, MAFB, MAGEA3, MAGEA6, MAMLD1, MAP1LC3B, MCUR1, MGST3, MSX1, MT1F, MT1G, MT1H, MT1HL1, MT1M, MT1X, MT2A, MYL6B, NDRG1,
NPC2, NQO1, NR3C1, NT5E, NTRK2, NTS, NUPR1, NXT2, OAS1, OPHN1, OPTN, PADI2, PAPPA, PDLIM1, PEG3, PER2, PERP, PLAAT3, PLAAT4, PLPP2, PNRC1, PPARG, PRAF2, PSAP, PTGES,
PTP4A1, PTX3, R3HDM4, RAB25, RARRES1, RBP4, REEP5, RGS4, RHOB, RPL39L, RTN3, RUNX1, S100A14, S100P, SAT1, SATB2, SCD5, SCGB2A1, SDC4, SECTM1, SEL1L3, SERINC3, SERPINA1, SERPINB1, SERPINB9,
SERPINE2, SERPING1, SH3YL1, SIK1, SLC2A3, SLC39A8, SLC67A1, SLC7A11, SLPI, SOX9, SPINT2, SST, ST6GALNAC2, STAP2, STC1, STC2, STMN2, SULT1A1, SULT1A2, TAF10, TBX3, TCTN2, TF, TFF1, TFF3,
TFPI, TGIF1, TMBIM6, TMEM14A, TMT1A, TNFAIP3, TNFRSF10B, TNFRSF11B, TOB1, TPD52L1, TRIM16, TSC22D1, TSC22D3, TXNIP, UBE2H, VAMP8, VAT1, WFDC2, WIF1, YPEL5, ZNF423
